Gene set: Genomic Landscape Atypical Fibroxanthoma GSE85671 1
Species: Homo sapiens
Database: Enrichr library RNAseq Automatic GEO Signatures Human
Study: GSE85671
Set type: genes differentially expressed between conditions of a GEO RNA-seq study

Up-regulated or higher (250):
RTL8C CDR2L POSTN CACNA1C BAG2 TNFSF12 LIX1L C1QC LRRC15 PLEKHO2 ZNF275 PLAUR CREB3L1 PARVA ASAP1 CD4 TGFB1I1 FNDC3B FAP FERMT2 SPHK1 PTPRM AKR1B1 SERPINH1 ANXA5
CTHRC1 RAB23 PMEPA1 TACC1 RAB32 ILK GNA13 TMEM263 THEMIS2 DSEL SH3RF3 BASP1 CALU CRTAP RCN1 CDC42BPA MMP2 AXL SGO2 FUT4 ZYX BICC1 P3H3 CAVIN3 TULP3
COLEC12 TRPA1 RFLNB SLFN11 NAGA NRSN2 TRIO ZEB1 EFEMP2 PIEZO2 TNFAIP6 PRRX1 MAST2 PEA15 GREM1 GJC1 PALM2AKAP2 SPRED2 COL6A2 NECTIN3 CYBB LAMC1 MXRA8 ZFHX3 RIPOR1
FLOT1 ETS1 FOXP1 MDFIC RUNX1T1 RASSF8 SEC23A HOXB6 TUBA1A RNASE1 PDE4A CFL2 WIPI1 CD163 VIM SLIT2 KIRREL1 KDELR3 CTSK FSTL1 NRIP3 GNA12 PBX3 ETV1 FUCA2
GNAI2 COL3A1 LGALS1 PIP4K2A PGM3 SPARC SNX7 COL12A1 DENND5A DPYSL2 PKD2 FCGR2A COL1A1 RAB8B GOLM1 FAM114A1 HMCN1 MTMR2 CEP170 GFPT1 LATS2 EHD2 GLIPR1 SEC24D PLBD2
MYO9B ANGPTL2 CCIN ZEB2 PCDH18 RNF144A ZNF618 CNRIP1 MSR1 STX2 CCDC88A HSPA13 DCBLD2 HEG1 GRIA3 MS4A6A OLFML2B ALDH3B1 IKBIP CD63 FTH1 ADAMTS2 POPDC1 F13A1 CDH11
PIP5K1C EMP3 SH3KBP1 SDC2 ZBTB38 COLGALT1 FN1 DIXDC1 MAP7D3 RHOC TEAD1 LASP1 CBLB EEIG2 PMP22 TPM4 TMSB4X ANTXR2 PPP1R18 MAGED1 CTSB LUM FOLR2 TTYH3 MME
ARFGAP3 ADGRA2 CHN1 SEC31A ZNF281 PCOLCE CREB3L2 LIMS1 LHFPL2 FBN1 KIFAP3 UGDH FTL P3H1 MMP14 PPFIBP1 DAB2 GASK1B TRAM2 STK17B CERCAM LRP1 HRH1 ARHGEF2 ABL2
DDR2 CALD1 ABL1 TLN2 YWHAH SELENON PAPSS2 SAMD4A COL5A2 WWC2 COL5A1 LPAR1 NNMT MS4A7 MXRA7 ITGA5 TTC28 PTPRG SDCBP DPYSL3 COL6A1 TIMP2 DPT FMNL3 AAK1
VCAN SLC20A1 PGM2L1 COL6A3 S100A6 ADAM12 ARHGEF40 EPB41L2 NID1 CSGALNACT2 RAB11FIP5 WIPF1 RFX8 VOPP1 PLOD3 NRP2 VGLL3 PXDN PIGT NRP1 CDK14 MAP3K3 JCAD PLOD1 COL1A2

Down-regulated or lower (250):
ALDH3A2 ADTRP ZDHHC23 TGM5 ALDH2 OTX1 ACP3 NDRG2 TECR PRXL2A IL22RA1 GPT2 C1orf210 SLC37A2 SOX7 TTC39B KRT15 PRSS12 ZBTB7C CCDC85C ALDH4A1 MFSD6 ITGB8 GPR143 PNPLA1
PIK3C2G LRBA TP63 SYNE2 RAPGEFL1 PM20D1 ELMO3 PLA2G4F KDF1 IRX4 EPHA4 GRHL2 GJB3 BNIPL PLEKHH1 CKMT1B TSTD1 ANO9 PATJ TPRXL MACC1 KIAA1671 HSPA4L EPHA1 GRTP1
ACVR1B MARVELD2 CCDC3 DGAT2 CRYBG2 RPS6 ATP6V1C2 FAM110C STAP2 SESN1 ST6GALNAC2 PALMD BCL11A EPB41L4B RPL10A DEGS1 SOSTDC1 PLA2G4B SACK1F NEBL STAR DAAM1 PRSS16 RDH12 ABCC3
ARHGEF35 PRSS8 SYNGR2 EPN3 FHDC1 RPL31 EFNA3 SYTL1 LRATD2 NDUFS5P1 IL17RE RASSF7 PRRG4 TFAP2C TPD52L1 MAST4 GRAMD2A LIPH RPS18 ATP10B TMEM45A MLANA RXRA IL20RA TMEM184A
FHIP1A SLC24A5 VIPR1 ERMP1 INAVA RAB3D DOCK9 ZBTB7B ADGRG1 MTHFD1P1 BRI3BP MAB21L4 GRAMD1C VAMP8 NDFIP2 PPIP5K1 TP53AIP1 CEBPA RAB7B CORO2A HIBCH PITPNM3 F11R CTNNBIP1 PTPN3
RDH13 AP1M2 KANK1 ATG9B ANXA8L1 BAG1 CASZ1 ESRP2 IMPA2 HR AC005351.1 SERPINB12 CH17-296N19.1 DAPL1 FGFR3 RASSF6 CLDN4 MAP3K1 POU2F3 HSD17B8 RNF43 TBC1D4 MYH14 CDC42BPG EXOC6
MGST2 AKAP1 SH3RF2 IGSF9 PGAP2 ANKRD22 NIPAL1 FBXL16 RASGEF1B HIP1R ERBB3 WNT3 PMEL MFAP3L ACER2 SH3YL1 BARX2 KCTD1 PTPRZ1 PLXNB1 FXYD3 TMEM265 GATM ZDHHC21 WNT16
ANKS1A SGPP2 LARGE2 NFIB BCL11B TACC2 PROM2 FAAH2 DGKA IQANK1 TC2N MANSC1 SDR42E1 SLC15A1 KRT79 NFIA PTK6 TFCP2L1 PRKCZ SPTBN2 STOX2 ARHGEF4 COL4A5 JAG2 ARHGEF37
CHMP4C TMEM134 PIR COL4A6 CAPN3 TFAP2A COMTD1 ATP2C2 PAIP2B BDH1 IGSF8 LDOC1 PLP1 BICDL1 NSG1 GSTA3 DEGS2 IPPK ELOVL4 PM20D2 OR2A7 CAPNS2 EMP2 DDR1 PPP1R13B
MAPK13 DAPK2 CXADR KRT4 LLGL2 CKMT1A STARD5 FBXO27 GGT6 EFNA1 DLK2 COBL LIMK2 RNF141 CROT SCAPER NECTIN4 PIK3C2B GALNT3 ADGRG6 GRHL1 S1PR5 RPL3 MAP7 SUSD4
